# Sodium Salicylate_SW1417

Organism: Homo sapiens
Source: Harmonizome dataset Tahoe Therapeutics Tahoe 100M Perturbation Atlas
Set type: drug perturbation
Association: gene-drug perturbation associations by differential expression of gene following drug perturbation
Measurement: gene expression by RNA-seq

Sodium Salicylate perturbation in SW1417 cell line (Tahoe Therapeutics)

Increased expression (100):
FTH1, EZR, AGAP1, TPT1, MKLN1, PPP1R15A, CDK13, KMT2C, IFRD1, HM13, ANKHD1, ANKRD11, DYRK1A, RPS6, ABTB2, RBM39, FNDC3B, EEF2, EPS8, GMDS, ARIH1, NCEH1, UBR5, ZFAND3, FBXO11,
WAC, HLA-A, HNRNPU, CSNK1A1, NUFIP2, NDRG1, TMF1, RALY, RABGEF1, RHEB, RAB7A, CEMIP2, SEC31A, PTMA, MYH14, GFPT1, KDM6A, SIK3, GOLGA4, PTK2, ASH1L, HSPA9, KMT2E, DIDO1, EPB41L5,
TMEM39A, ZNF292, KRT18, SSBP3, EIF1, SQSTM1, SEMA3B, MYO1E, PTPRN2, RAPGEF2, MACC1, EIF3H, RPL37A, SNTB1, GTF2IRD1, FUS, RPS27A, SET, RPS13, TUFT1, H2AC6, BIRC6, MON2, IGF2BP2, HBP1,
PSME4, TJP1, GNAS, CTBP2, ESYT2, GULP1, ARID4B, FAM107B, RAB1A, PTPRJ, TOP1, HDGF, SPAG9, RPL35A, KDM5B, KDM2A, P4HB, GPHN, RBM33, MATR3, RPL13A, BRD2, TRPC4AP, FBXW7, FGD4

Decreased expression (100):
GPRC5A, TMSB10, GAPDH, H1-0, DCBLD2, TOP2A, MKI67, CENPF, PABPC1, FRMD5, CBX3, RPS21, B2M, TPX2, RPL18, RPL12, TEAD1, TMEM123, RPS19, ATP5F1E, EIF4G2, CST3, NUCKS1, RPLP1, PRELID2,
XPO1, HSP90AA1, PPDPF, TFDP2, GSTP1, SMYD3, AHNAK, MYOF, RPL32, FAM3C, SEPTIN7, RPL23, CD46, FAT1, S100A10, RPL8, G3BP1, SMC4, CKAP5, RPLP2, CTDSPL, SON, DSPP, PSMA7, PCLO,
FTL, TXNIP, IFITM1, RAD21, RPS5, SDK1, PTBP3, CD74, RPL28, NHSL1, KIF4A, TMOD3, CDCP1, DSG2, POLR2L, UBE2C, GPX4, ENO1, RPLP0, PPP4R2, ANLN, SYNE2, WWOX, KIF11, SEM1,
HMGN2, CXXC5, EPCAM, IFI27, RPL19, ASPM, HMGB2, ROMO1, PFN1, KMT2A, ATAD2, SOX4, KLF6, FOSL1, SMARCC1, DST, ID1, NUSAP1, ECT2, ITGA6, IRF2BP2, CCNI, PTMS, HOXB9, CTTN
